Gene list: CPC004 HA1E 24H-nu7026-10.0
Species: Homo sapiens
Database: Enrichr library LINCS L1000 Chem Pert
Set type: genes differentially expressed after treatment with a drug or compound
Resource: https://clue.io/

Up-regulated or higher (49):
- AGK (acylglycerol kinase)
- AMPH (amphiphysin)
- ARHGAP25 (Rho GTPase activating protein 25)
- ASPN (asporin)
- C11orf71 (chromosome 11 open reading frame 71)
- C2CD2L (C2CD2 like)
- CA3 (carbonic anhydrase 3)
- CASP6 (caspase 6)
- CD209 (CD209 molecule)
- CEP104 (centrosomal protein 104)
- CRYGA (crystallin gamma A)
- CRYGB (crystallin gamma B)
- CRYGC (crystallin gamma C)
- CTSZ (cathepsin Z)
- FOXC2 (forkhead box C2)
- GFUS (GDP-L-fucose synthase)
- GRM1 (glutamate metabotropic receptor 1)
- HNRNPA3 (heterogeneous nuclear ribonucleoprotein A3)
- INO80B (INO80 complex subunit B)
- ITCH (itchy E3 ubiquitin protein ligase)
- ITGA10 (integrin subunit alpha 10)
- ITGB5 (integrin subunit beta 5)
- ITPR1 (inositol 1,4,5-trisphosphate receptor type 1)
- JUN (Jun proto-oncogene, AP-1 transcription factor subunit)
- KCND3 (potassium voltage-gated channel subfamily D member 3)
- KCNJ16 (potassium inwardly rectifying channel subfamily J member 16)
- KLHL20 (kelch like family member 20)
- LINC01565 (long independently transcribed non-coding RNA 1565)
- MFNG (MFNG O-fucosylpeptide 3-beta-N-acetylglucosaminyltransferase)
- MPP3 (MAGUK p55 scaffold protein 3)
- MZF1 (myeloid zinc finger 1)
- NAV2 (neuron navigator 2)
- OGT (O-linked N-acetylglucosamine (GlcNAc) transferase)
- PGGT1B (protein geranylgeranyltransferase type I subunit beta)
- PLCE1 (phospholipase C epsilon 1)
- PPFIBP2 (PPFIB scaffold protein 2)
- PPIA (peptidylprolyl isomerase A)
- PPP1R7 (protein phosphatase 1 regulatory subunit 7)
- PSMD9 (proteasome 26S subunit, non-ATPase 9)
- SASH3 (SAM and SH3 domain containing 3)
- ST8SIA3 (ST8 alpha-N-acetyl-neuraminide alpha-2,8-sialyltransferase 3)
- SUB1 (SUB1 regulator of transcription)
- TAF6 (TATA-box binding protein associated factor 6)
- TALDO1 (transaldolase 1)
- TANC2 (tetratricopeptide repeat, ankyrin repeat and coiled-coil containing 2)
- TAPBPL (TAP binding protein like)
- TCF20 (transcription factor 20)
- TSKU (tsukushi, small leucine rich proteoglycan)
- ZNF629 (zinc finger protein 629)

Down-regulated or lower (31):
H4C4, CHRD, CEACAM5, DYNLL1, CIAPIN1, CCL8, HEMK1, ABCA4, URI1, KYAT3, CLDN7, ARID3B, DHRS2, ARMCX6, DENR, BEX4, DHRS12, ADH5, AGRN, GPX1, BPESC1, IKBKB, ASAP3, ADAM20, DCK,
ARID1A, MAN2B1, RFC2, PTK2B, EPB41L1, CGREF1
